COMTD1
Homo sapiens, Harmonizome dataset CM4AI KOLF21J CRISPRi Gene Perturbation Atlas

catechol-O-methyltransferase domain containing 1.  (NCBI Entrez Gene Database, 118881)

Set type: gene perturbation
Association: gene-gene perturbation associations by differential expression of gene A following perturbation of gene B
Measurement: gene expression by RNA-seq

Increased expression (242):
ZPLD1, TREML1, MUC22, RGS21, SPINK14, OR5V1, CELA2A, NR0B1, S100G, LCN12, CREB3L3, C1QL3, LRTM3, C3orf22, TNFRSF9, SFTPB, AVPR2, UNC45B, SAA4, ATOH8, IL33, DNAH8, TAS1R2, FGFBP2, ZC2HC1B,
OOSP1, SPDEF, LAP3, SMCO3, ERAP2, DDX53, KIAA1755, TXLNB, TPPP, GRP, PTGS2, SLC39A12, SPINT3, TAL2, FGL1, NXPH4, TXNDC8, CD209, ACTL10, LIPK, LIPF, SLC6A7, NR1H4, TBX21, TIFAB,
CEMP1, P2RY6, CSRP3, LILRA6, P2RY2, NRN1, CRB1, ADIPOQ, GPR22, MYH13, DIRAS3, GZMA, AWAT1, ASB10, SSMEM1, PAX5, DSG3, KCNJ1, OR2AT4, SLC25A45, MAG, TCHH, PCDHB11, PCDHA2, FOXD1,
WEE2, ITGAX, CATIP, PDZRN4, ZCCHC12, JAML, RGCC, COMP, ISL1, CALHM5, GASK1B, APBB1IP, CGB7, ALPG, ANGPTL8, F2RL3, OTOS, SLC32A1, MEPE, RIPPLY1, DNAAF6, CFAP276, GSDMC, COXFA4L3, OR52N1,
EXOC1L, GOLGA8M, GOLGA8K, FAM240A, TTC24, ADAMTSL4-AS2, POU4F1, TSPAN16, DCT, H4C15, AKR1C8, OTOP2, NR5A1, VAV1, VN1R2, TGM5, PTGDR, LPAR5, IL16, FADS6, GH1, WNT9B, HHIPL2, CYP2C19, AMDHD1,
MLC1, TMEM86A, GALNT15, RTN4RL1, GPR132, TMEM156, TMPRSS13, TGM3, TMIGD2, MAPK11, SHCBP1L, OR52E6, WNT16, RHCG, ZG16, UBQLNL, THTPA, NOX1, FNDC9, LRCOL1, CNTN6, CFC1, TBPL2, OR9Q1, VAX2,
MC1R, HTR1E, GPD1L, ZNF804B, RAB36, ANK2, C3, NBPF10, HHAT, FERMT3, PARD3B, GKAP1, MZT2A, UQCC4, NPPA, TBC1D32, EPN1, NFIA, VSIG10, SMAD2, ASB9, PTPN11, CCDC90B, TMEM41B, GRAMD1C,
OR56A1, C1QL2, SLC52A1, SLC16A11, TMPRSS6, KCNE4, IL2RB, HRH1, GPR68, AFAP1L2, ARB2A, CXCL12, MARCHF2, SLC30A8, ACKR4, RGS5, KCNN3, ZNF710, ZNF354C, TMOD4, COQ4, BPHL, TLK1, KEAP1, TMEM121B,
YPEL4, STAT4, EIF2B3, PLCB2, NUP50, SAMD15, ZNF85, RHBDL2, P2RY14, PLK1, ATG9B, ATF3, CEP20, CHRNB3, ANKRD9, PRKD2, SLC22A17, ZRANB2, MACROD1, TMEM97, COX11, TOR1AIP2, ZDHHC6, ANKS1B, ATP8A1,
C14orf93, ZNF322, TMEM221, ALPL, TNIK, TSPAN33, RNF2, SUSD2, PRB3, MCM7, OR52A1, FIZ1, GNPTAB, RTP1, WDR6, ATXN7L1, GLB1L3

Decreased expression (123):
ICAM5 TMEM184A GBA3 FAM81B PCDHA6 RSAD2 ARHGAP20 TFPI PFKFB1 EDAR TNFSF4 OR2A7 CHTF8 RGL4 HORMAD2 TTC21A KNG1 HCRTR2 ROBO4 POTEI SLC26A7 KCNB1 LOC107986837 NAGS RPL38
MYO16 KLF5 PLCL1 TAPBPL ATP1A4 UBA5 CLDN14 GNGT2 TMEM217 LY6G6D CPHXL2 C22orf31 GMFG KCNV1 USP50 OVOL1 CAMK2A TIMD4 OLFML1 CSF1 RANBP3L TBXA2R AVP TAS2R19 TMPRSS3
TEKT5 BST1 TRAK2 BRD10 CMTM1 KIF4A CALY KYNU NCAPH2 RAC1 RPL10 PIK3AP1 PGBD1 GORASP2 MGST3 RBBP4 EPHA3 TRAPPC10 LDHB STK24 AP3S2 ZSWIM5 SEC11A MAPRE2 NCR3LG1
HSD17B11 RPL10A SCGB3A2 ANKRD31 PHF3 NOTO KCTD11 RAD21L1 RABL6 PRDX1 NSUN7 TRHR SPATA33 TRIM45 TEX30 SAR1A CFAP100 ATG12 SIPA1L2 IRAK4 MARF1 NXT1 POLR2I ZNF638 CARMIL3
TYMP RPL5 PREX2 CNOT3 RGPD2 MOAP1 IMPACT LSM6 MTHFD2 ALDH1A3 NAPB NT5DC3 ATP5MG KIF13B RDH11 CDC25C MAPK3 NUDT22 CCT7 PRKDC HNF4G ERP29 SLAIN1
